CPC009 MCF7 24H-BRD-K32112425-10.0
Homo sapiens, Enrichr library LINCS L1000 Chem Pert

Set type: genes differentially expressed after treatment with a drug or compound
Resource: https://clue.io/

Up-regulated or higher (55):
ADAMTS7, ALDH1A3, ANKRA2, APEH, ARHGAP35, ARHGEF10, ART3, ATP6V0E1, BPESC1, CAND1, CAND2, CDH17, CDH3, CNPY3, COBL, COIL, CTBP2, DAPK1, FZD1, HR44, HTR3A, IDI1, IFNA14, IFRD1, IMPG1,
INHBE, ISG20L2, JMJD6, KDR, KHSRP, KIF15, KIRREL1, MTERF4, NOL7, NOX4, NPRL3, NR0B1, NR0B2, NR4A1, NUCB1, OGG1, OLFML2B, PMS2P1, PPP2R5B, PRLR, PRMT2, PRPF18, SLC11A2, SPR, TDRD3,
UGT8, WASHC3, WFDC8, ZNF862, ZNF91

Down-regulated or lower (135):
- AASDHPPT (aminoadipate-semialdehyde dehydrogenase-phosphopantetheinyl transferase)
- ABCG1 (ATP binding cassette subfamily G member 1)
- ABR (ABR activator of RhoGEF and GTPase)
- ACAT2 (acetyl-CoA acetyltransferase 2)
- ADAM5 (ADAM metallopeptidase domain 5 (pseudogene))
- ADM (adrenomedullin)
- ADRA1A (adrenoceptor alpha 1A)
- AGL (amylo-alpha-1,6-glucosidase and 4-alpha-glucanotransferase)
- AK2 (adenylate kinase 2)
- ALOXE3 (arachidonate epidermal lipoxygenase 3)
- AMELX (amelogenin X-linked)
- ANG (angiogenin)
- ANKRD12 (ankyrin repeat domain 12)
- ANKRD40 (ankyrin repeat domain 40)
- ANXA11 (annexin A11)
- AOX1 (aldehyde oxidase 1)
- ARHGEF18 (Rho/Rac guanine nucleotide exchange factor 18)
- ARID4B (AT-rich interaction domain 4B)
- ARRB2 (arrestin beta 2)
- ASIC2 (acid sensing ion channel subunit 2)
- ASPM (assembly factor for spindle microtubules)
- ATP2B1 (ATPase plasma membrane Ca2+ transporting 1)
- BACE2 (beta-secretase 2)
- BCLAF1 (BCL2 associated transcription factor 1)
- BECN1 (beclin 1)
- BSPRY (B-box and SPRY domain containing)
- BTK (Bruton tyrosine kinase)
- CALR (calreticulin)
- CASKIN2 (CASK interacting protein 2)
- CASP2 (caspase 2)
- CASP3 (caspase 3)
- CASP5 (caspase 5)
- CCDC25 (coiled-coil domain containing 25)
- CCHCR1 (coiled-coil alpha-helical rod protein 1)
- CCL18 (C-C motif chemokine ligand 18)
- CD207 (CD207 molecule)
- CD24 (CD24 molecule)
- CD7 (CD7 molecule)
- CD81 (CD81 molecule)
- CEP83 (centrosomal protein 83)
- CIRBP (cold inducible RNA binding protein)
- CISD1 (CDGSH iron sulfur domain 1)
- CMPK1 (cytidine/uridine monophosphate kinase 1)
- COA1 (cytochrome c oxidase assembly factor 1)
- COASY (Coenzyme A synthase)
- COG7 (component of oligomeric golgi complex 7)
- COPS8 (COP9 signalosome subunit 8)
- CPNE3 (copine 3)
- CREB3L1 (cAMP responsive element binding protein 3 like 1)
- CREBBP (CREB binding lysine acetyltransferase)
- CSGALNACT2 (chondroitin sulfate N-acetylgalactosaminyltransferase 2)
- CSTF1 (cleavage stimulation factor subunit 1)
- CXCR3 (C-X-C motif chemokine receptor 3)
- CYP4A11 (cytochrome P450 family 4 subfamily A member 11)
- DBP (D-box binding PAR bZIP transcription factor)
- DDX19A (DEAD-box helicase 19A)
- DKK3 (dickkopf Wnt signaling pathway inhibitor 3)
- DLEC1 (DLEC1 cilia and flagella associated protein)
- DMP1 (dentin matrix acidic phosphoprotein 1)
- DNAH17 (dynein axonemal heavy chain 17)
- DNAJC2 (DnaJ heat shock protein family (Hsp40) member C2)
- DNPH1 (2'-deoxynucleoside 5'-phosphate N-hydrolase 1)
- DOCK6 (dedicator of cytokinesis 6)
- DRD1 (dopamine receptor D1)
- DSG2 (desmoglein 2)
- DUSP4 (dual specificity phosphatase 4)
- EBF2 (EBF transcription factor 2)
- EBP (EBP cholestenol delta-isomerase)
- ELAVL1 (ELAV like RNA binding protein 1)
- EPB41L1 (erythrocyte membrane protein band 4.1 like 1)
- ETF1 (eukaryotic translation termination factor 1)
- EXOC6B (exocyst complex component 6B)
- FKBP15 (FKBP prolyl isomerase family member 15)
- FMO2 (flavin containing dimethylaniline monoxygenase 2)
- FUBP1 (far upstream element binding protein 1)
- GART (phosphoribosylglycinamide formyltransferase, phosphoribosylglycinamide synthetase, phosphoribosylaminoimidazole synthetase)
- GFER (growth factor, augmenter of liver regeneration)
- GFI1B (growth factor independent 1B transcriptional repressor)
- GLP2R (glucagon like peptide 2 receptor)
- GRM2 (glutamate metabotropic receptor 2)
- GZMA (granzyme A)
- H4C4 (H4 clustered histone 4)
- HADHB (hydroxyacyl-CoA dehydrogenase trifunctional multienzyme complex subunit beta)
- HDC (histidine decarboxylase)
- HMGCR (3-hydroxy-3-methylglutaryl-CoA reductase)
- HMGCS1 (3-hydroxy-3-methylglutaryl-CoA synthase 1)
- HNRNPH2 (heterogeneous nuclear ribonucleoprotein H2)
- IL1R1 (interleukin 1 receptor type 1)
- IL22RA1 (interleukin 22 receptor subunit alpha 1)
- INPP1 (inositol polyphosphate-1-phosphatase)
- KBTBD2 (kelch repeat and BTB domain containing 2)
- KHDC4 (KH domain containing 4, pre-mRNA splicing factor)
- KIAA0485
- LINC01558 (long intergenic non-protein coding RNA 1558)
- LSR (lipolysis stimulated lipoprotein receptor)
- METRN (meteorin, glial cell differentiation regulator)
- MFNG (MFNG O-fucosylpeptide 3-beta-N-acetylglucosaminyltransferase)
- MNAT1 (MNAT1 component of CDK activating kinase)
- MRPS16 (mitochondrial ribosomal protein S16)
- MTCL1 (microtubule crosslinking factor 1)
- NALF2 (NALCN channel auxiliary factor 2)
- NFE2L2 (NFE2 like bZIP transcription factor 2)
- NOP16 (NOP16 nucleolar protein)
- NSUN6 (NOP2/Sun RNA methyltransferase 6)
- OXA1L (OXA1L mitochondrial inner membrane insertase)
- PGRMC1 (progesterone receptor membrane component 1)
- PIN1 (peptidylprolyl cis/trans isomerase, NIMA-interacting 1)
- PKP3 (plakophilin 3)
- PLXND1 (plexin D1)
- POLE2 (DNA polymerase epsilon 2, accessory subunit)
- PRB1 (proline rich protein BstNI subfamily 1)
- PSME2 (proteasome activator subunit 2)
- PYGL (glycogen phosphorylase L)
- RAB3GAP1 (RAB3 GTPase activating protein catalytic subunit 1)
- RAB4A (RAB4A, member RAS oncogene family)
- RAI14 (retinoic acid induced 14)
- RALA (RAS like proto-oncogene A)
- RBM15B (RNA binding motif protein 15B)
- RETREG2 (reticulophagy regulator family member 2)
- RXYLT1 (ribitol xylosyltransferase 1)
- SATB1 (SATB homeobox 1)
- SGF29 (SAGA complex associated factor 29)
- SLC25A14 (solute carrier family 25 member 14)
- SMARCA4 (SWI/SNF related BAF chromatin remodeling complex subunit ATPase 4)
- SYNGR3 (synaptogyrin 3)
- TICAM1 (TIR domain containing adaptor molecule 1)
- TMCO1 (transmembrane and coiled-coil domains 1)
- TMEM109 (transmembrane protein 109)
- TMEM97 (transmembrane protein 97)
- TPD52L2 (TPD52 like 2)
- TRAPPC11 (trafficking protein particle complex subunit 11)
- TSPAN6 (tetraspanin 6)
- WASHC4 (WASH complex subunit 4)
- ZNF329 (zinc finger protein 329)
- ZNF586 (zinc finger protein 586)
